loracarbef-5492
Homo sapiens, Enrichr library Old CMAP

Set type: genes differentially expressed after treatment with a drug or compound
Resource: http://www.broadinstitute.org/cmap/

Up-regulated or higher (100):
- ABCA1 (ATP binding cassette subfamily A member 1)
- ABL2 (ABL proto-oncogene 2, non-receptor tyrosine kinase)
- ADAM5 (ADAM metallopeptidase domain 5 (pseudogene))
- AFDN (afadin, adherens junction formation factor)
- AGRP (agouti related neuropeptide)
- AGT (angiotensinogen)
- AJAP1 (adherens junctions associated protein 1)
- AK2 (adenylate kinase 2)
- ARHGAP44 (Rho GTPase activating protein 44)
- ARMCX4 (armadillo repeat containing X-linked 4)
- ASPSCR1 (ASPSCR1 tether for SLC2A4, UBX domain containing)
- ATAD5 (ATPase family AAA domain containing 5)
- BEGAIN (brain enriched guanylate kinase associated)
- CASP1 (caspase 1)
- CAVIN1 (caveolae associated protein 1)
- CCDC40 (coiled-coil domain 40 molecular ruler complex subunit)
- CCN1 (cellular communication network factor 1)
- CCNO (cyclin O)
- CD82 (CD82 molecule)
- CD84 (CD84 molecule)
- CDC42 (cell division cycle 42)
- CDK10 (cyclin dependent kinase 10)
- CHAT (choline O-acetyltransferase)
- CLSTN2 (calsyntenin 2)
- CNTNAP2 (contactin associated protein 2)
- COBLL1 (cordon-bleu WH2 repeat protein like 1)
- CROCC (ciliary rootlet coiled-coil, rootletin)
- CTNS (cystinosin, lysosomal cystine transporter)
- DAGLA (diacylglycerol lipase alpha)
- DDR1-DT (DDR1 divergent transcript)
- DLK2 (delta like non-canonical Notch ligand 2)
- DMD (dystrophin)
- DNAJC16 (DnaJ heat shock protein family (Hsp40) member C16)
- DRICH1 (aspartate rich 1)
- E2F5 (E2F transcription factor 5)
- ELSPBP1 (epididymal sperm binding protein 1)
- ENOX2 (ecto-NOX disulfide-thiol exchanger 2)
- FAM120C (family with sequence similarity 120 member C)
- GABRA2 (gamma-aminobutyric acid type A receptor subunit alpha2)
- GNAQ (G protein subunit alpha q)
- GPRIN2 (G protein regulated inducer of neurite outgrowth 2)
- HNRNPA3P1 (heterogeneous nuclear ribonucleoprotein A3 pseudogene 1)
- IFT38 (intraflagellar transport 38)
- IL18BP (interleukin 18 binding protein)
- IL4R (interleukin 4 receptor)
- ING1 (inhibitor of growth family member 1)
- JADE2 (jade family PHD finger 2)
- KCNAB1 (potassium voltage-gated channel subfamily A regulatory beta subunit 1)
- KCNK12 (potassium two pore domain channel subfamily K member 12)
- KCNN2 (potassium calcium-activated channel subfamily N member 2)
- KIF25-AS1 (KIF25 antisense RNA 1)
- KMT2D (lysine methyltransferase 2D)
- LIMD1 (LIM domain containing 1)
- LOC100289563
- LOC100291367
- LOC257152
- LPCAT4 (lysophosphatidylcholine acyltransferase 4)
- LRP12 (LDL receptor related protein 12)
- LRRC23 (leucine rich repeat containing 23)
- LRRC61 (leucine rich repeat containing 61)
- LY6G6C (lymphocyte antigen 6 family member G6C)
- MAB21L2 (mab-21 like 2)
- MTCL2 (microtubule crosslinking factor 2)
- MZF1 (myeloid zinc finger 1)
- NIBAN1 (niban apoptosis regulator 1)
- NMNAT2 (nicotinamide nucleotide adenylyltransferase 2)
- NOX5 (NADPH oxidase 5)
- NR2E3 (nuclear receptor subfamily 2 group E member 3)
- PARD3 (par-3 family cell polarity regulator)
- PCDH1 (protocadherin 1)
- PDZD2 (PDZ domain containing 2)
- PKD1L1-AS1 (PKD1L1 antisense RNA 1)
- PTBP3 (polypyrimidine tract binding protein 3)
- PTCH1 (patched 1)
- QTGAL (queuosine-tRNA galactosyltransferase)
- QTRT1 (queuine tRNA-ribosyltransferase catalytic subunit 1)
- RAB2A (RAB2A, member RAS oncogene family)
- RERE (arginine-glutamic acid dipeptide repeats)
- RPGR (retinitis pigmentosa GTPase regulator)
- RREB1 (ras responsive element binding protein 1)
- SCRN3 (secernin 3)
- SFTPC (surfactant protein C)
- SIX1 (SIX homeobox 1)
- SPAM1 (sperm adhesion molecule 1)
- STAT5B (signal transducer and activator of transcription 5B)
- STK24 (serine/threonine kinase 24)
- SYNPO (synaptopodin)
- TFPI2 (tissue factor pathway inhibitor 2)
- TGFB2 (transforming growth factor beta 2)
- TLE1 (TLE family member 1, transcriptional corepressor)
- TMEM158 (transmembrane protein 158)
- TMEM259 (transmembrane protein 259)
- TPSAB1 (tryptase alpha/beta 1)
- TRAK1 (trafficking kinesin protein 1)
- TSPAN32 (tetraspanin 32)
- TTC28 (tetratricopeptide repeat domain 28)
- WEE1 (WEE1 G2 checkpoint kinase)
- ZBED4 (zinc finger BED-type containing 4)
- ZDHHC14 (zDHHC palmitoyltransferase 14)
- ZNF16 (zinc finger protein 16)

Down-regulated or lower (100):
- A1CF (APOBEC1 complementation factor)
- ADGRG2 (adhesion G protein-coupled receptor G2)
- ALKBH4 (alkB homolog 4, lysine demethylase)
- BAK1 (BCL2 antagonist/killer 1)
- C1QTNF3 (C1q and TNF related 3)
- CAPN5 (calpain 5)
- CBR3 (carbonyl reductase 3)
- CDKL3 (cyclin dependent kinase like 3)
- CHAC1 (ChaC glutathione specific gamma-glutamylcyclotransferase 1)
- CHST7 (carbohydrate sulfotransferase 7)
- CIC (capicua transcriptional repressor)
- COPS7B (COP9 signalosome subunit 7B)
- CRELD1 (CRELD disulfide isomerase 1)
- CRLF1 (cytokine receptor like factor 1)
- CWF19L1 (CWF19 like cell cycle control factor 1)
- DHRS3 (dehydrogenase/reductase 3)
- DSCAM (DS cell adhesion molecule)
- ELP3 (elongator acetyltransferase complex subunit 3)
- EPB41L5 (erythrocyte membrane protein band 4.1 like 5)
- ETAA1 (ETAA1 activator of ATR kinase)
- F2R (coagulation factor II thrombin receptor)
- FAF1 (Fas associated factor 1)
- FBXL15 (F-box and leucine rich repeat protein 15)
- FOXRED2 (FAD dependent oxidoreductase domain containing 2)
- GABRB2 (gamma-aminobutyric acid type A receptor subunit beta2)
- H1-4 (H1.4 linker histone, cluster member)
- HOXC10 (homeobox C10)
- IL17RA (interleukin 17 receptor A)
- IRF2BP1 (interferon regulatory factor 2 binding protein 1)
- KCNMB3 (potassium calcium-activated channel subfamily M regulatory beta subunit 3)
- KDM5C (lysine demethylase 5C)
- KLF2 (KLF transcription factor 2)
- KMT5A (lysine methyltransferase 5A)
- LAMA3 (laminin subunit alpha 3)
- LHX6 (LIM homeobox 6)
- LOC390998
- LSM14B (LSM family member 14B)
- LYPLA2P1 (LYPLA2 pseudogene 1)
- LZTS3 (leucine zipper tumor suppressor family member 3)
- MACO1 (macoilin 1)
- MAP9 (microtubule associated protein 9)
- MAST3 (microtubule associated serine/threonine kinase 3)
- MCOLN3 (mucolipin TRP cation channel 3)
- MED24 (mediator complex subunit 24)
- MOSPD3 (motile sperm domain containing 3)
- MPP2 (MAGUK p55 scaffold protein 2)
- MRM1 (mitochondrial rRNA methyltransferase 1)
- MTHFSD (methenyltetrahydrofolate synthetase domain containing)
- MUM1
- MYO1F (myosin IF)
- NIPAL2 (NIPA like domain containing 2)
- NOCT (nocturnin)
- NPL (N-acetylneuraminate pyruvate lyase)
- NR1H2 (nuclear receptor subfamily 1 group H member 2)
- ONECUT2 (one cut homeobox 2)
- OPN3 (opsin 3)
- PARPBP (PARP1 binding protein)
- PIM2 (Pim-2 proto-oncogene, serine/threonine kinase)
- PLA2G15 (phospholipase A2 group XV)
- PTCD2 (pentatricopeptide repeat domain 2)
- PTK6 (protein tyrosine kinase 6)
- QPCT (glutaminyl-peptide cyclotransferase)
- RAPGEFL1 (Rap guanine nucleotide exchange factor like 1)
- REM1 (RRAD and GEM like GTPase 1)
- RIBC2 (RIB43A domain with coiled-coils 2)
- RNF126P1 (ring finger protein 126 pseudogene 1)
- RNF19A (ring finger protein 19A, RBR E3 ubiquitin protein ligase)
- SAMHD1 (SAM and HD domain containing deoxynucleoside triphosphate triphosphohydrolase 1)
- SAMSN1 (SAM domain, SH3 domain and nuclear localization signals 1)
- SCMH1 (Scm polycomb group protein homolog 1)
- SIRT2 (sirtuin 2)
- SLC2A6 (solute carrier family 2 member 6)
- SLC41A3 (solute carrier family 41 member 3)
- SNIP1 (Smad nuclear interacting protein 1)
- SPACA9 (sperm acrosome associated 9)
- SPINK5 (serine peptidase inhibitor Kazal type 5)
- ST3GAL5 (ST3 beta-galactoside alpha-2,3-sialyltransferase 5)
- STK16 (serine/threonine kinase 16)
- SULT1E1 (sulfotransferase family 1E member 1)
- TCTN1 (tectonic family member 1)
- TESC (tescalcin)
- THOP1 (thimet oligopeptidase 1)
- TLR5 (toll like receptor 5)
- TMC7 (transmembrane channel like 7)
- TMEM183A (transmembrane protein 183A)
- TOLLIP (toll interacting protein)
- TRAIP (TRAF interacting protein)
- TRAPPC6A (trafficking protein particle complex subunit 6A)
- TRMT2A (tRNA methyltransferase 2A)
- UBXN6 (UBX domain protein 6)
- USB1 (U6 snRNA biogenesis phosphodiesterase 1)
- VLDLR (very low density lipoprotein receptor)
- WLS (Wnt ligand secretion mediator)
- XYLT2 (xylosyltransferase 2)
- YJU2 (YJU2 splicing factor homolog)
- ZNF141 (zinc finger protein 141)
- ZNF205 (zinc finger protein 205)
- ZNF254 (zinc finger protein 254)
- ZNF34 (zinc finger protein 34)
- ZSCAN31 (zinc finger and SCAN domain containing 31)
